Organism: Homo sapiens
Source: Enrichr library L1000 Kinase and GPCR Perturbations
Set type: genes differentially expressed after knockdown, knockout, mutation or overexpression of the named gene
Resource: https://clue.io/

Up-regulated or higher (300):
RAB40AL, KIAA1661, DGCR6L, EPB42, ALDH1L1, MLL4, CABIN1, NFYA, HUWE1, LCT, PSG11, ERICH1, PDC, CAMK2A, KCNA1, FN3K, TREH, KCNG2, MAP2K5, SPIN2A, TMEM143, WDR25, TSSK1B, RIOK3, KRTAP4-7,
XRCC6, EPN1, RPS2P45, NPTX1, TRMT61A, POM121L2, ABCA6, SGTA, TAPT1, SYN3, BICDL1, FGF23, PDE1B, H4C7, TMCO6, CCT8L2, SMIM8, ZKSCAN5, CABP2, RGL2, TACR1, RNF122, ZNF571, VPS50, ZNF154,
ADAMTS7, SARDH, HES2, NPY4R, MMP26, MMP27, HOXD9, NRIP2, PCDHGA11, PRKCE, DENND2A, STK38L, ABCC5, BCAS4, ULBP1, CIZ1, PLEKHA5, MGAT3, MAS1, CYP2D6, MC3R, RBMXL2, NPR1, ZNF343, LZTS1,
SNAPC4, OLIG2, ZNF221, KIF25-AS1, WSCD2, CALCR, PITPNM3, THRB, ESS2, FAM135A, RAX, GRIN2B, RNF185, HDAC11, FHOD3, LUZP4, PDGFB, SOX21, CHRM2, EDA, PLEKHG3, KRT19P2, LLPH, ZSWIM8, DDIT3,
PBX2, GPATCH4, MMP8, GADD45A, LOC100131825, RLBP1, H2BC17, RCBTB1, RAB17, MYO7B, AZGP1P1, PLXNB3, PTPRR, MYH7B, PJA2, OCLM, ZNF460, LOC729164, SLC2A4, TBX1, STEAP1, EXOC7, SEC14L3, DBF4B, HNF4A,
PSG9, PAX8, RHCE, STIM1, SERPINA5, ZNF79, ABL2, ZNF335, RASGRP2, NPPA, HLA-DRB6, MECP2, ELSPBP1, SDHAP1, CHRNA4, COL11A2, GRIP1, CTNNA1, ARFGAP3, TRDMT1, ZNF778, QTMAN, CSNK1G1, MFN2, CLSPN,
TTC38, H2AC15, RELA, ECE1, OR12D3, SLC5A4, KRTAP5-9, LOC100093698, NRG1, PAX3, SP2, GNPDA1, APC2, KCND3, CHST8, RREB1, RAD50, GSTZ1, MAP2K7, ZNF224, MTNAP1, CRX, EPB41, SLC25A30, DIPK2B,
CFAP410, DOCK3, WSCD1, LILRA5, C5, KCNB2, TEX13A, GPR162, FOXE3, KLHL22, SYT12, MT1G, GFM1, TIAM2, CDADC1, EPOR, SLC24A1, MOCS1, HCN4, FLJ20712, PROZ, VPS13B, PARVA, HERC2, EPHA5,
MIR622, EFCAB6, PDX1, ZBTB6, KIR2DL1, GNG13, DENND2D, RNF17, LINC00652, OR2F1, CHRNA10, SLC12A4, ATPAF2, L2HGDH, PRKG1, TSPO2, SMIM2, FLJ11292, EVX1, CEACAM21, MTNR1A, IFNA14, NPBWR2, MAGIX, CDH16,
PGCKA1, KIAA1654, BFSP2, PCDHA3, RBM4B, VN1R1, MCOLN3, TAF4, LPAR2, H2BC11, IGSF9B, LINC01558, SUV39H2, SMAD4, TRPM8, BTN2A1, NLGN3, METTL1, WFDC8, BMP3, OSBPL2, GUCA1B, ADAM7, COLEC10, SLC34A1,
ZDHHC17, BDKRB1, PCDHGB5, PRO2964, BAZ2A, P2RY2, RDH8, CCDC87, RGS6, TEX28, HR44, BRS3, MUC6, SNTB2, GOLGA6A, VCL, BTRC, SIGLEC7, USP29, LPCAT3, SWAP70, BMP7, NCAM1, COBL, FGF5,
CLK3, ARHGDIG, OR7A17, ENTREP2, PCDHA5, THOC5, LRRC42, RTL8A, GJA3, SLC12A3, SMPD1, DRC4, SPP1, DRD2, FSCN2, THAP3, XPO7, KLF17P1, MGC2889, PCDHA6, DLX2, GPR12, SLITRK3, PXN, CD68

Down-regulated or lower (300):
PARG, GPX7, PTPN18, KIR2DL2, PLK4, HNRNPU, LOC100507284, GPRIN2, SEMA4G, PSG1, FKBP14, BRCA1, MUC5AC, NUDT6, RNF34, MPDU1, ESF1, RPLP0, DNAJC8, CYP4A22, PPT2, TXN2, PROS1, PKMYT1, ASMTL-AS1,
DHX34, ILF3, STAT3, SLC9A6, PSG7, TTC17, PNPLA6, VIM, LSM2, ZNF24, TUBGCP5, PCDHB11, RFC5, AUNIP, ERO1A, ABCC2, RPL7, ADH5, PEX3, SCLY, VPS33B, LOC254896, KIF20B, MTF2, NCLN,
LSM14A, SSRP1, PSMB10, SSR1, ASMT, METTL17, MAP3K8, FBXO5, ATP5PO, TFCP2, SRSF10, MED18, RPS18, CST5, CCHCR1, RPLP1, DDX51, BUB1, PPP1R2C, CKAP5, EPB41L4B, RPL32, CDK1, RPL23A, CALCB,
SAP30, HDAC7, ITGB3BP, AUP1, MTIF2, PAPOLG, GEMIN6, MTMR2, IDE, FAM222B, FASTK, GLMN, RBM34, OR10C1, TNIP3, PARN, ZDHHC6, SPCS1, TAF1A, TNFAIP2, GPRC5B, PHTF2, NUP160, YME1L1, PDIA5,
PGS1, PIGQ, KCTD7, SACK1E, MDM4, COPS8, RPS3A, SHB, USP21, SNX6, UBN1, NECAB3, RBMX2, OXSR1, CEP192, NIPSNAP1, MACROD1, ATF7IP, UBTD1, NUFIP1, PDCD2, PDSS1, ACYP1, AAGAB, TMEM176A,
ADPRH, CRIPT, PCBP3, KCNC2, TMEM186, USP16, LSAMP, WDR74, CELF1, P2RY1, UFM1, KIAA0586, NDUFS3, FBXL2, EXOC6B, GLDC, MTF1, YARS2, TSR3, GPN3, VAMP2, RPS6, ATP1A3, ASPHD1, DZANK1,
ATAD3A, DNAJB12, OXT, RASSF8, SARS2, SLC37A4, BET1, NOL6, KANK3, ANKRD26, PCNA, TMEM183A, STARD8, ZBTB14, DENND4C, PIGK, ZNF197, GABPA, PTGIS, MOS, B9D1, DR1, RCAN3, ABRAXAS2, PPP4R2,
FBP2, RAP1B, ASAH1, LYRM4, SMG6, MRPL13, PIGC, DAPP1, NDC1, PTPRA, MTA2, DCAF8, EEF1B2, TBC1D10B, SLC18A1, RPS24, KIF18B, TMEM74B, PKN2, SMAD2, YTHDC2, LDLR, SPHK2, ECT2, FEN1,
WWOX, CYB5R4, CTSH, THAP12, SLC16A1, IFT81, GTF2IRD1, COX5A, GALNT1, TRIM14, ERMP1, DTX2P1-UPK3BP1-PMS2P11, ATF7IP2, EIF4EBP2, LGALS14, APOOL, NR2C1, NT5M, TNFRSF8, ING3, PSMC2, NDUFA9, ADGRE3, AHI1, UBE2D4,
PPARD, GNB1, RPL41, NR2F6, C2CD5, TTBK2, RAB14, PTCD1, NSL1, DTYMK, P3H3, ZKSCAN7, KBTBD4, NOCT, H2AP, MRPS14, ASH2L, GLRX3, C5orf15, OCEL1, PALB2, RPL22, GNL3LP1, RFTN1, CUL2,
PPP3CC, FSTL4, CLEC2B, SASH3, NR2F2, FURIN, MED8, CDC27, NCAPH, TMEM209, UCHL5, STX2, DNA2, PPP1CC, RFX7, DVL1, URB2, NFKBIB, RPL15, CSTPP1, PPP1R3D, SEC24A, ZNF174, SRP19, ISG20L2,
ENOX2, UBE2Q1, TIMM10, LIPG, ADPGK, ZBTB7A, RPL19, CST2, NIPA2, KEAP1, RPSA, PGGT1B, PBK, LRIT1, PPM1B, EXO1, MRPL9, C13ORF41, CSNK1G2, AGFG1, PRSS53, FBXL15, KLKB1, COPS7B, RNASEH2A

Gene set: FLT4 knockdown 96h A375
